Organism: Homo sapiens
Source: Harmonizome dataset NIBR DRUG-seq U2OS MoA Box Gene Expression Profiles
Set type: drug perturbation
Association: gene-drug perturbation associations by differential expression of gene following drug perturbation
Measurement: gene expression by RNA-seq

Increased expression (3):
C19orf33, RPS29, CRYAB

Decreased expression (2):
ZNF740, APEX1

Gene set: BB-86-MY27_0.1uM
Dose=0.1uM, Fpl 64176, Calcium channel stimulator L-type;L-Type Calcium Channel Activators targeting CACNA1C, CACNA1D, CACNA1F, CACNA1S (Novartis, 3423)
Link: https://pubchem.ncbi.nlm.nih.gov/compound/3423
